Organism: Homo sapiens
Source: Enrichr library RNAseq Automatic GEO Signatures Human
Set type: genes differentially expressed between conditions of a GEO RNA-seq study

Up-regulated or higher (250):
ACAN, ACKR3, ACTG2, ACTN1, ADAMTS2, ADAMTS4, ADAMTS7, ADM, AEBP1, AFAP1L1, AHNAK2, ALDH1A3, ALDOC, ALOX5, ANGPT2, ANGPTL2, ANGPTL4, APCDD1, APLN, APOBEC3C, ARHGAP22, BCL6B, BHLHE41, BIRC3, BIRC7,
BP-21264C1.1, BUB1, C2, CA9, CACNA1C, CAV1, CAVIN3, CD276, CD300A, CD44, CD93, CDCA2, CDCA7L, CDKN2A, CDKN2B, CDSN, CES4A, CHST14, CHST15, CIMAP1B, COL17A1, COL1A1, COL23A1, COL3A1, COL4A1,
COL4A2, COL5A1, COL5A2, COL5A3, COL8A1, COLEC12, COXFA4L2, CP, CSPG4, CXCR4, CYP26A1, CYRIA, DCHS1, DCLK3, DIPK2B, DLL4, DND1, DOCK2, DPYSL4, EDA2R, EDIL3, EFNA3, EGFR, EGLN3, EHD2,
ENO2, ERO1A, FABP5, FABP6, FAM153CP, FBXO41, FCGR3A, FER1L4, FGF11, FHL1, FKBP10, FN1, FSTL1, GABRD, GABRQ, GJA1, GJC1, GLIPR1, GOLGA7B, GPNMB, GRAMD4, GRAP, GRIK4, HAPLN1, HCG4,
HCG4P5, HEYL, HILPDA, HK2, HLA-DQB1, HLA-G, HLA-J, HPCA, HRH2, HSPG2, HTRA3, ICAM1, IGFBP3, IGHA1, IGHA2, IGLON5, IGLV2-18, INHBB, INPP5D, IRX3, ITGA5, ITPKA, ITPRIPL2, KCNJ5, KCNMA1,
KISS1R, LAMA4, LGALS17A, LHFPL2, LILRB1, LILRB2, LOXL2, LPCAT1, LRATD1, LRP1, LRP3, LZTS1, MAP3K14, MARCKSL1, MCAM, MDK, MICALL2, MMP14, MS4A7, MSC, MUC12, MYADM, MYO1G, NEFL, NID1,
NLRP3P1, NNMT, NOL3, NOTCH3, NPTX2, NRARP, NRP2, NXPH4, OLFML2A, OLFML2B, OSMR, PADI1, PCDHB14, PCDHB2, PCSK6, PDLIM3, PFKFB4, PFKP, PGF, PIEZO2, PIK3R6, PLEK, PLOD2, PLXDC1, PLXNA3,
PLXND1, PPDPFL, PPP1R13L, PPP1R3C, PRELID2, PRIMA1, PRR7, PRSS53, PRTN3, PSORS1C1, PTGFRN, PTP4A3, PTPRN, PXDN, PYGL, RASD2, RASSF2, RELT, RFLNA, RP11-55J15.2, RP11-61L23.2, RP11-889L3.1, RP3-454G6.2, RPS10-NUDT3, RUNX3,
SAP30, SCARB1, SCD, SCN1B, SDC3, SEMA5B, SEMA6B, SERPINE1, SIGLEC10, SLC16A3, SLC2A1, SLC2A10, SLC2A3, SLC7A1, SLC9B2, SMIM3, SNX18P12, SORCS3, SPAG4, SPHK1, SPI1, SPON2, SSPN, ST8SIA4, STC2,
STEAP3, SULT4A1, TFR2, TGFA, TGFB1, THEMIS2, TLCD3A, TLR3, TMEM273, TMEM45A, TMEM74B, TMEM91, TNFRSF4, TP53I11, TRIM9, TRPA1, TUBA3D, UNC5B, VCAN, VEGFA, VSIG1, VWCE, VWF, WNT5B, ZNF469

Down-regulated or lower (250):
ABAT ABCA8 ACOT12 ACP3 ACY1 ADAMTS19 ADGRG5 ADH1B AFM AGMAT AGXT AIF1L AKR7A3 ALB ALDH1B1 ALDH6A1 ALDH8A1 ALDOB ANGPTL3 ANKRD2 APOH AQP2 AQP6 AQP7 AQP7P2
AQP7P4 AQP7P5 ARSF ASB15 ASPNAT ATP12A ATP6V0A4 ATP6V0D2 ATP6V1B1 ATP6V1C2 ATP6V1G3 BMP7 BRINP3 BSND C16orf89 C1orf210 CA10 CA4 CALB1 CALML3 CKMT1A CLCNKB CLDN16 CLDN19 CLDN8
CLIC5 CPNE6 CRABP1 CRHBP CRISP2 CRYAA CTSLP1 CTSLP8 CTSV CYP27B1 CYP2B6 CYP4A11 CYP4A22 DAO DIO1 DMRT2 DNMT3L DOCK8-AS1 DPEP1 EDDM3A EFHD1 EGF ELF5 EMCN ENPP6
EPB41L4B ERBB4 ERICH4 ERP27 ESRRB F11 FABP1 FAM151A FBP1 FCAMR FGF1 FMO1 FMO4 FOLH1B FOLR3 FOXI1 FRMD1 FRMD7 FTCD FUT3 FXYD4 G6PC1 GAL3ST3 GALM GATA5
GC GDA GGACT GGT6 GJD2 GK GP2 GPC3 GPRC6A GPT HAO1 HAO2 HELT HEPACAM2 HMX2 HOGA1 HPCAL4 HPD HRG HS6ST2 HSD11B2 IDNK IGF2BP2 IL33R INPP5J
IYD KCNH6 KCNJ1 KCNJ10 KCNK10 KCTD8 KLK1 KLK7 KNG1 KRT16P6 KRT7 LHX1 LYPD6B MAL MCCD1 MIOX MOGAT2 MRLN MRO MSRA MT1E MT1F MT1H MUC15 MYL3
NAPSA NELL1 NOX4 NPHS1 NPHS2 NPNT NTNG1 OLFM4 OVCH2 PCARE PCK2 PI16 PIGR PKHD1 PKLR PLCXD3 PM20D1 PPP1R1B PPT2-EGFL8 PROC PROM2 PRR15L PRR35 PTH1R PTPRO
PVALB RAB25 RDH12 RERGL RGS7 RHBG RHCG RP11-1267H10.4 RP11-397G17.1 SALL3 SERPINA4 SFRP1 SH3GL2 SLC12A1 SLC12A3 SLC13A1 SLC13A2 SLC13A3 SLC15A2 SLC16A9 SLC22A12 SLC22A13 SLC22A6 SLC22A8 SLC26A7
SLC26A9 SLC2A12 SLC34A1 SLC34A3 SLC47A2 SLC4A1 SLC4A9 SLC51B SLC5A10 SLC5A11 SLC5A12 SLC5A2 SLC6A19 SLC7A13 SLC7A7 SLC9A2 SLC9A4 SMIM18 SMIM22 SMIM5 SORD SOST SPAG5 SPTBN2 STRA6
SUCNR1 TCEAL6 TCF21 TFAP2B TFCP2L1 TMEM174 TMEM207 TMEM213 TMEM52B TMEM61 TMPRSS4 TNNT2 TRPM6 TRPV5 TRPV6 TYRP1 UGT1A9 UGT2B7 UMOD UPP2 VGLL1 VIL1 VTCN1 XPNPEP2 ZP2

Gene set: 5-Hydroxymethylcytosine Linked Body Hypermethylation GSE63183 1
Study: GSE63183
